# LJP009 HCC515 24H-QL-XI-92-10

Organism: Homo sapiens
Source: Enrichr library LINCS L1000 Chem Pert
Set type: genes differentially expressed after treatment with a drug or compound
Resource: https://clue.io/

Up-regulated or higher (24):
ATP2A3, BEX1, BHLHE40, CEACAM6, CST1, CTSL, CXCL8, DUSP6, EGR1, FLNA, GSTM3, HES1, KYNU, LPXN, MCUR1, MMP12, NEDD9, PFKP, PHLDA1, RASA1, SPP1, SYNM, TALDO1, TNPO1

Down-regulated or lower (47):
ALDH1A1 ASPM ASRGL1 BAD BIRC5 CCNB2 CDC20 CDK1 CDKN2C CHEK2 CSTA CXCL12 DDX39A DHCR7 DTL EZH2 FABP5 FEN1 GREB1 GSTT1 KRT19 MCUB NMU NR1H2 NUP85
OLFM1 OSR2 PCNA PDGFRL PDLIM1 POLE2 PPIC PRC1 PRKAR2B PTK2 SERPINA3 SLC15A2 SLC1A3 SNRPB SPARCL1 STMN1 SYBU THBS2 TOP2A TPPP3 TUBB2A YKT6
